Organism: Homo sapiens
Source: BioGRID ORCS
Library: Brunello (human) (CRISPRn, knockout, Cas9)
Format: Pool, positive selection
Genes scored: 19115
Analysis: MaGeCK
Hit criterion: Score.1 (FDR) < 0.25
Study: Grodzki M (2022), PMID 35086559

Hits (61):
- CTSL (cathepsin L): FDR 0.000381
- CCZ1B (CCZ1B vacuolar protein trafficking and biogenesis associated): FDR 0.000381
- LYSET (lysosomal enzyme trafficking factor): FDR 0.000381
- SLC39A1 (solute carrier family 39 member 1): FDR 0.000381
- ACE2 (angiotensin converting enzyme 2): FDR 0.000381
- CCZ1 (CCZ1 vacuolar protein trafficking and biogenesis associated): FDR 0.000381
- GDI2 (GDP dissociation inhibitor 2): FDR 0.000381
- WDR81 (WD repeat domain 81): FDR 0.000381
- CDH2 (cadherin 2): FDR 0.000381
- MTMR9 (myotubularin related protein 9): FDR 0.000381
- SNX27 (sorting nexin 27): FDR 0.000381
- VPS35 (VPS35 retromer complex component): FDR 0.000381
- SEC23IP (SEC23 interacting protein): FDR 0.000381
- RAB7A (RAB7A, member RAS oncogene family): FDR 0.00106
- GNPTAB (N-acetylglucosamine-1-phosphate transferase subunits alpha and beta): FDR 0.00217
- SLC12A9 (solute carrier family 12 member 9): FDR 0.00217
- GNPTG (N-acetylglucosamine-1-phosphate transferase subunit gamma): FDR 0.00437
- RMC1 (regulator of MON1-CCZ1): FDR 0.00578
- CTNS (cystinosin, lysosomal cystine transporter): FDR 0.0133
- PEX10 (peroxisomal biogenesis factor 10): FDR 0.0156
- LUC7L2 (LUC7 like 2, pre-mRNA splicing factor): FDR 0.0163
- VAC14 (VAC14 component of PIKFYVE complex): FDR 0.0169
- SELENOI (selenoprotein I): FDR 0.0235
- UVRAG (UV radiation resistance associated): FDR 0.0266
- CTBP2 (C-terminal binding protein 2): FDR 0.0354
- WDR91 (WD repeat domain 91): FDR 0.0409
- PSMA2 (proteasome 20S subunit alpha 2): FDR 0.0564
- SPRING1 (SREBF pathway regulator in golgi 1): FDR 0.0564
- TRIP4 (thyroid hormone receptor interactor 4): FDR 0.0564
- IFI44 (interferon induced protein 44): FDR 0.0564
- RNH1 (ribonuclease/angiogenin inhibitor 1): FDR 0.0564
- NPC1 (NPC intracellular cholesterol transporter 1): FDR 0.061
- PEX1 (peroxisomal biogenesis factor 1): FDR 0.0623
- TMED10 (transmembrane p24 trafficking protein 10): FDR 0.0743
- PTEN (phosphatase and tensin homolog): FDR 0.0847
- RAB1A (RAB1A, member RAS oncogene family): FDR 0.0863
- SCYL1 (SCY1 like pseudokinase 1): FDR 0.0863
- SNX30 (sorting nexin family member 30): FDR 0.0931
- CTNNA1 (catenin alpha 1): FDR 0.0958
- PFKFB3 (6-phosphofructo-2-kinase/fructose-2,6-biphosphatase 3): FDR 0.0964
- ZCCHC14 (zinc finger CCHC-type containing 14): FDR 0.103
- CIZ1 (CDKN1A interacting zinc finger protein 1): FDR 0.11
- BECN1 (beclin 1): FDR 0.115
- F8A1 (coagulation factor VIII associated 1): FDR 0.115
- STRADA (STE20 related adaptor alpha): FDR 0.115
- SNX4 (sorting nexin 4): FDR 0.125
- LHFPL1 (LHFPL tetraspan subfamily member 1): FDR 0.133
- CCDC71L (coiled-coil domain containing 71 like): FDR 0.15
- TNR (tenascin R): FDR 0.155
- MYRF (myelin regulatory factor): FDR 0.155
- PTCH1 (patched 1): FDR 0.155
- UBE2G2 (ubiquitin conjugating enzyme E2 G2): FDR 0.165
- CLTC (clathrin heavy chain): FDR 0.191
- MYOZ1 (myozenin 1): FDR 0.191
- CERS2 (ceramide synthase 2): FDR 0.196
- QRICH1 (glutamine rich 1): FDR 0.199
- NDE1 (nudE neurodevelopment protein 1): FDR 0.199
- MON1B (MON1 vesicular trafficking associated B): FDR 0.224
- GOLT1B (golgi transport 1B): FDR 0.231
- TBC1D20 (TBC1 domain family member 20): FDR 0.232
- ANKRD16 (ankyrin repeat domain 16): FDR 0.246

Screen: Increased resistance to virus in HEK293T/ACE2, Virus: SARS-CoV-2 (Strain UF-1) 0.03 MOI
A genome-wide CRISPR screen was carried out in HEK293T-hACE2 cells to identify host factors required for SARS-CoV-2 infection.|(File 7 HEKSARS Reinfect MOI 0.03: MAGeCK HEK293T-Ace2 SARS-CoV-2 Low MOI 0.03 re- infection day 5 (15 total days))
Cells: HEK293T/ACE2 (Embryonic Kidney Cell Line)
Setup: Virus Exposure, 15 Days, Virus: SARS-CoV-2 (Strain UF-1) 0.03 MOI
Phenotype: response to virus
